Organism: Homo sapiens
Source: Harmonizome dataset Tahoe Therapeutics Tahoe 100M Perturbation Atlas
Set type: drug perturbation
Association: gene-drug perturbation associations by differential expression of gene following drug perturbation
Measurement: gene expression by RNA-seq

Increased expression (100):
PDE4D, ALCAM, IGFBP3, ZSWIM6, EFNA5, AHNAK, EGFR, DOCK5, ARIH1, RPL4, UBC, MYO1E, EHBP1, VIM, CRIM1, IGF1R, FTH1, PHLDB2, THSD4, ZBTB20, SLC35F3, CCDC88A, HSP90AA1, PRKCA, SP100,
CD55, EXT1, BPTF, HERC4, HMGA2, ABL2, GOLGB1, KYNU, LMO7, PDLIM5, LMNA, KCNMA1, ATP2B1, PITPNC1, CXCL8, MAML3, ASAP1, LIMCH1, IGFBP4, RHCG, NRG1, RND3, ST6GAL2, MCTP1, SRGAP1,
UACA, CUX1, FOSB, BICC1, INTS6, H1-0, KLF5, MYADM, IQGAP1, MCU, PAPPA, NHS, TNS3, GBE1, PPP1R15A, SHANK2, ATP1B1, ACTN4, TM4SF1, SLCO1B3-SLCO1B7, FNIP1, RSPO3, LOC102724023, TBC1D8, PTPRM,
MKLN1, RBBP6, TANC2, CP, ARL6IP1, CEMIP, AHNAK2, RAB7A, EXOC4, GNB1, DNAJA1, PALLD, TCF12, ERBIN, RFFL, S100A10, CSGALNACT1, MED13L, GNPDA1, AGAP1, CAVIN1, SQSTM1, AUTS2, RPS6KA3, CREBBP

Decreased expression (100):
SERPINE1 SPTBN1 ITGB1 MT2A NAMPT SMAD3 DGKD SPAG9 TXNRD1 STAT1 USP3 CYP24A1 TNIP1 PDE10A KCTD9 MYH9 ARHGAP26 NRIP1 RPS2 AGFG1 ERO1A HIF1A KLF7 UBR5 RPL37A
NAV2 HNRNPA2B1 VEZT RPS19 KDM3A RTN4 HELZ NUP58 MSN GOLGA4 PTPRJ PABPC1 FNDC3B ERRFI1 ADAM17 RPL7 ADAM9 ZNF292 KDM7A UBA6 FGD6 TRIO STC1 PCBP2 GPCPD1
RPS16 NBAS COXFA4L3 HSPA8 EIF1 FLNB XPO1 CLTC RPL26 RASA2 RPS29 RPL38 NGLY1 RPS5 CLINT1 MCL1 TM9SF3 UBA2 SP3 WDR43 NEDD4 MYO1B EEF2 CANX BIRC6
PGK1 GRAMD1B MDM2 RPL11 ARL5B MAP3K2 DUSP5 RPLP1 CHD1 DDX60L GAPDH ELL2 APP TGM2 BIRC2 FAR1 AFDN RNF24 KMT2E ACTR3 PRKDC BMAL2 RB1CC1 SKIC3 ECPAS

Set: Belumosudil (mesylate)_A549
Belumosudil (mesylate) perturbation in A549 cell line (Tahoe Therapeutics)
